Organism: Mus musculus
Source: Enrichr library HDSigDB Mouse 2021
Set type: gene signatures collected for Huntington's disease research
Resource: https://www.hdinhd.org/

Genes (127):
Adgrb3 Adipor2 Ank2 Ank3 Anks1b Aplp1 Apoe Aspa Atp2b1 Cadm2 Cadps Cdc37l1 Cdh18 Cdk19 Celf2 Cldn11 Clmn Cntnap2 Csmd1 Cst3 Ctnna2 Ctnnd2 Dlg2 Dmd Dock10
Edil3 Elmo1 Enpp2 Epha6 Erbin Fa2h Fgf12 Fgf14 Fmnl2 Fnbp1 Frmd4a Frmd5 Fth1 Gab1 Galntl6 Gatm Gjc3 Gpm6b Gria1 Grid2 Grm3 Grm7 Hecw2 Hs6st3 Il1rapl1
Il33 Kcnd2 Kcnip4 Kcnq5 Kif13b Kirrel3 Klhl2 Lrrc4c Lrrc7 Lrrtm4 Lsamp Luzp2 Macrod2 Magi2 Mal Map7 Mapt Mast4 Mbnl2 Mbp Mgat4c Mobp Negr1 Nkain2 Nlgn1
Nrg1 Nrg3 Nrxn1 Nrxn3 Pak5 Pcdh15 Pcdh9 Pde4b Penk Pex5l Phactr1 Phlpp1 Plcl1 Plp1 Ppp1r16b Pstpip2 Ptgds Ptn Ptprd Ptprk Ralyl Rbfox1 Rnf220 Robo1 Rora
Rtn4 Sema6d Sgcz Slain1 Slc24a2 Sorcs1 St18 St6galnac3 Syt1 Tanc2 Tbc1d5 Tenm2 Tjp1 Tmeff2 Tmem132d Tmem178b Tmod2 Trim2 Tspan2 Ttll7 Ttr Vmp1 Wnk1 Ypel2 Zbtb16
Zdhhc20 Zeb2

Gene set: Genes Changed In Oligodendrocytes Of zQ175DN Vs WT PMID32681824
Study: PMID:32681824
